Bendamustine_SW 900
Homo sapiens, Harmonizome dataset Tahoe Therapeutics Tahoe 100M Perturbation Atlas

Bendamustine perturbation in SW 900 cell line (Tahoe Therapeutics)

Set type: drug perturbation
Association: gene-drug perturbation associations by differential expression of gene following drug perturbation
Measurement: gene expression by RNA-seq

Increased expression (100):
NAMPT PTGS2 ITGA1 HSP90AA1 GBE1 TRIO PRELID2 FTH1 SMOX ASPH MACF1 DCBLD2 SMAD3 NPM1 CXCL8 ENO1 DST MYH9 FNDC3B SPTBN1 PLOD2 FAT1 KCNMA1 PGK1 TXNIP
AHR MTR IRAK3 FAM13A YWHAZ MYOF AFDN TPM3 BNIP3L SMYD3 SLC5A3 SFTPA2 NAV2 HPS3 YWHAE FBXL5 XPO1 RUNX2 TXNRD1 CTNNA1 ANXA5 ANXA11 POTEF MAML2 ADAM9
UBA6 UBE2E2 PARP14 CALM2 TNIP1 TMEM156 HNRNPU HSPA8 EREG ITGA2 SOD2 VEGFC EYA1 MYEF2 HNRNPA2B1 CENPF S100A10 OSBPL8 PACSIN2 LRMDA SERINC3 STC2 TAS2R14 DENND1A CDC42BPA
MEF2A MAP3K5 EIF4H TLN1 ANLN ERO1A MDM2 P4HA2 RAD51B CD109 USP12 RAB8B WDR33 ITGB5 RANBP2 ITPR2 EEF1A1 CEP170 ERRFI1 INSIG2 HSPD1 PRKDC STK10 HSP90AB1 DHX9

Decreased expression (100):
GAPDH, MT2A, EXT1, TMSB10, VCL, NDRG1, NTN4, FTL, P4HB, CYP1B1, SOS1, ARID4B, FNDC3A, PRRC2C, CD55, NRP1, EGR1, ARIH1, VIM, KSR1, PTMA, AKAP9, NR3C1, GOLGA4, RAB7A,
CDH11, SEC31A, RAB10, ENO2, RABGEF1, ASH1L, RPS19, TMEM165, ANKHD1, PHLDA1, VEGFA, RPL26, ABL2, LOC102724023, ELL2, FNBP1, NPAS2, PALLD, VMP1, PDLIM5, ZCCHC7, HERC4, NXN, FAM193A, ZSWIM6,
RPL37A, WWTR1, SYT1, RPS6, PAFAH1B1, RPLP1, SETD5, MAP4K3, SREK1, MBNL1, BRD2, ADIPOR2, PITPNC1, RB1CC1, RPL36, KDM2A, MON2, TBC1D8, STRN3, ETNK1, TOP1, UQCRB, AHRR, RPL35A, GLCCI1,
SPRED2, S100A9, ERN1, ANKRD17, NCOA7, GPBP1, GNB1, PIM3, EPN2, AP1G1, ZNF644, UBE2K, GNAS, GFPT1, RAB6A, STAU1, RPLP2, MT1X, LMNA, CPEB4, RPS12, UBE2D2, EIF1, SOX4, FHL2
